# 24hr aflatoxin B1 (part 1 of 2)

Organism: Rattus norvegicus
Source: Enrichr library TG GATES 2020
Set type: genes differentially expressed in rat or human cells and tissues after a compound
Resource: https://toxico.nibiohn.go.jp/english/

Genes (3425):
2610008E11Rikl, 4933427D14Rikl, A2ml1, Aaas, Aacs, Aadac, Aadat, Aamdc, Aass, Abat, Abca8a, Abcb10, Abcb1a, Abcb9, Abcc3, Abcc4, Abcc6, Abcc8, Abcd4, Abcg1, Abcg2, Abcg5, Abcg8, Abhd14a, Abhd14b,
Abhd15, Abhd2, Abhd4, Abitram, Abl2, Ablim3, Abracl, Abraxas1, Abtb3, Acaca, Acacb, Acad10, Acad8, Acad9, Acadsb, Acat2, Acbd3, Acer2, Ackr3, Acly, Acmsd, Aco1, Acot12, Acot13, Acot7,
Acot9, Acox2, Acox3, Acp3, Acp5, Acrbp, Acsbg1, Acsf2, Acsl1, Acsm5, Acss2, Acss3, Actc1, Actl6a, Actr2, Actr6, Acy3, Acyp2, Adam6, Adam8, Adamts1, Adamts4, Adamts7, Adamtsl4, Adar,
Adcy6, Adgre1, Adgrf5, Adgrv1, Adhfe1, Adipor2, Adk, Adnp, Adora2a, Adprm, Adprs, Adra1b, Adra2b, Adrb2, Adss1, Adtrp, Aen, Aff4, Afg1l, Afg2b, Afmid, Aftph, Agap1, Agfg1, Agl,
Agmat, Agmo, Ago2, Agpat2, Agpat3, Agpat4, Agpat5, Agps, Agrn, Agtpbp1, Agxt, Ahcy, Ahnak, Aida, Aig1, Aimp1, Aimp2, Ajuba, Ak2, Ak6, Akap17a, Akap5, Akap7, Akap8, Akap8l,
Akip1, Akirin1, Akr1b1, Akr1b15, Akr1b7, Akr1c14, Akr1c19, Akr1c3, Akr1c3l1, Akr1c8, Akr1e2, Akr7a3, AKR7A5, Akt2, Alad, Alas1, Alas2, Albfm1, Aldh1a1, Aldh1b1, Aldh1l2, Aldh3a2, Aldh5a1, Aldh6a1, Aldoa,
Alg1, Alg14, Alkbh1, Alox5, Alox5ap, Als2cl, Alyref, Amdhd2, Ammecr1l, Amn1, Ampd2, Amz2, Anapc2, Angptl3, Angptl4, Angptl6, Ank3, Ankfy1, Ankrd13d, Ankrd16, Ano10, Ano7, Ano9, Anp32b, Antxr2,
Anxa1, Anxa2, Anxa3, Anxa4, Anxa5, Anxa7, Dao, Aoc1, Ap1ar, Ap1s2, Ap3m2, Ap3s1, Apaf1, Apbb1ip, Apln, Aplnr, Aplp1, Apmap, Apobec1, Appbp2, Appl1, Aprt, Aqp1, Aqp7, Arb2a, Arf2,
Arf3, Arfip1, Arfrp1, Arhgap17, Arhgap24, Arhgap26, Arhgap30, Arhgap42, Arhgap6, Arhgdia, Arhgdib, Arhgef10l, Arhgef19, Arhgef28, Arhgef37, Arid1b, Arid5a, Arid5b, Arih1, Arih2, Arl10, Arl11, Arl14ep, Arl15, Arl4a,
Arl6, Arl6ip1, Arl8a, Arln, Armc7, Armc9, Armcx3, Armh3, Arpc1b, Arpc2, Arpc3, Arpc5, Arpp19, Arrdc3, Arsg, Arsk, As3mt, Asah2, Asap2, Ascc2, Ascl2, Ash1l, Asns, Aspa, Aspdh,
Aspg, Asph, Aspm, Ass1, Asxl2, Tat, Atf3, Atf4, Atf5, Atf6, Atg10, Atg16l2, Atg7, Atoh8, Atosa, Atosb, Atp13a5, Atp1a1, Atp1b1, Atp1b3, Atp23, Atp2a2, Atp2b2, Atp2c1, Atp5if1,
Atp6v0d1, Atp6v1b2, Atp6v1d, Atp6v1f, Atp8a1, Atp9a, Atp9b, Atpaf1, Atrn, Atrnl1, Atrx, Atxn7l1, Aurkb, Aven, Avpi1, Avpr1a, Awat1, Axl, AY036118, B3galnt1, B3glct, B3gnt2, B4galnt1, B4galt1, B4galt5,
B4galt6, Baat, Babam2, Bak1, Basp1, Baz1a, Bbc3, Bbox1, Bbs1, Bbs4, Bbs5, Bbs9, Bcap29, Bcas3, Bcat1, Bckdha, Bckdhb, Bcl10, BCL2A1A, Bcl2l1, Bcl3, Bcl7c, Bclaf1, Bclaf3, Bcor,
Bdh1, Bean1, Bet1l, Bex3, Bfar, Bhlhe41, Bhmt2, Birc2, Bkgd, Blcap, Blnk, Bloc1s2, Bloc1s4, Bmf, Bmp2k, Bmyc, Bnip2, Bnip3l, Bola2, Borcs7, Borcs8, Bphl, Brd8, Brf2, Brix1,
Brpf3, Bst2, Btaf1, Btbd1, Btbd10, Btbd3, Btbd9, Btd, Btg2, Btg3, Bud13, C10h16orf90, C11h21orf91, C18h18orf32, C18h18orf54, C1h11orf24, C1h16orf54, C1h19orf33, C1h19orf48, C1h9orf40, C1qa, C1qb, C1qc, C1qtnf1, C2cd2,
C2cd2l, C2h1orf162, C5ar1, C5h1orf210, C5l1, C9orf72, Ca14, Ca2, Ca3, Ca5a, Ca7, Ca8, Cab39, Cabcoco1, Cables1, Cacna1d, Cacul1, Cadm1, Cadps2, Calcrl, Calhm2, Camk2d, Camkmt, Camsap2, Canx,
Cap1, Capg, Capn10, Capn2, Capn5, Capza1, Card10, Card19, Cars2, Cask, Casp1, Casp12, Casp3, Casp4, Casp6, Casp8, Casp8ap2, Castor1, Castor2, Catsperz, Cav2, Cblb, Cbll1, CBM2, Cc2d1a,
Cc2d1b, Cc2d2a, Ccar1, Ccdc112, Ccdc120, Ccdc125, Ccdc134, Ccdc137, Ccdc167, Ccdc17, Ccdc181, Ccdc25, Ccdc3, Ccdc34, Ccdc66, Ccdc68, Ccdc86, Ccdc91, Ccdc93, Ccdc97, Ccdc9b, Ccl26, CCL27A, Ccl3, Ccl6,
Ccl7, Ccm2l, Ccn1, Ccnb1, Ccnb2, Ccnc, Ccnd1, Ccnd2, Ccne2, Ccng1, Ccnl2, Ccno, Ccnt2, Ccnyl1, Ccp110, Ccr1, Ccrl2, Cct2, Cct4, Cct5, Cct7, Cct8, Cd163, Cd200r1l, CD244A,
Cd276, Cd2bp2, Cd300c2, Cd3g, Cd4, Cd40lg, Cd44, Cd47, Cd48, Cd53, Cd55, Cd5l, Cd63, Cd8a, Cd99l2, Cdc20, Cdc23, Cdc27, Cdc42ep2, Cdc42se1, Cdc50b, Cdca2, Cdca3, Cdca4, Cdip1,
Cdk11b, Cdk12, Cdk17, Cdk20, Cdk2ap1, Cdk5rap2, Cdk7, Cdk9, Cdkal1, Cdkl2, Cdkn1a, Cdkn1c, Cdkn2aip, Cdkn2c, Cdo1, Cdr2, Cdt1, Cdyl, Ceacam1, Cebpb, Cebpd, Cebpz, Cemip, Cenpf, Cenpw,
Cep120, Cep152, Cep164, Cep170b, Cep250, Cep290, Cep76, Cep95, Cers5, Cers6, Ces1d, Ces1e, Cetn2, Cfap36, Cfd, CGCT, Cgn, Cgnl1, Cgref1, Cgrrf1, Ch25h, Chchd10, Chchd3, Chchd6, Chchd7,
Chd1, Chd2, Chdh, Chek1, Chi3l1, Chic1, Chic2, Chmp2a, Chmp4c, Chmp5, Chn2, Chodl, Chordc1, Chpf, Chpt1, Chrd, Chsy1, Churc1, Ciao1, Ciao2b, Cib2, Cic, Cidea, Cimap1b, Cinp,
Cipc, Cisd1, Ciz1, Cklf, Clcn3, Clcn5, Cldn10, Cldn4, Cldnd1, Clec12a, Clec4a1, Clec4a3, Clec4f, Clic1, Clip2, Clk3, Clock, Clpb, Clpx, Clu, Clybl, Cmbl, Cmc2, Cmpk2, Cmss1,
Cndp1, Cnih4, Cnksr3, Cnnm3, Cnot11, Cnpl, Cnppd1, Coasy, Cobl, Cobll1, Cog5, Col12a1, Col13a1, Col18a1, Col4a1, Col4a2, Col4a3, Col4a5, Col5a2, Col6a3, Col8a1, Colec11, Commd1, Commd3, Comtd1,
Copg1, Copg2, Cops9, Copz2, Coq10a, Coq10b, Coq9, Coro1a, Cotl1, Cox17, Cox7a1, Coxfa4l3, Cpap, Cpb1, Cpne2, Cpox, Cpped1, Cpq, Cpsf2, Cpt1b, Cpt1c, Cptp, Cr1l, Cramp1, Crat,
Crbn, Creb3, Crebzf, Creg1, Crem, Crip1, Crlf3, Crls1, Crnkl1, Crppa, Crtc2, Cry1, Cry2, Cryab, Crybg2, Cryl1, Crym, Csad, Csf1, Csf1r, Csf3r, Csgalnact1, Csgalnact2, Csnk1e, Csrnp1,
Csrp1, Csrp2, Cst6, Cst7, Cstb, Cstf2, Cstf3, Ctc1, Ctdsp2, Ctdspl2, Cth, Ctla2a, Ctnna1, Ctps1, Ctps2, Ctr9, Ctsl, Ctss, Cttn, Cttnbp2nl, Cul5, Cux1, Cwc22, Cxadr, Cxcl1,
Cxcl10, Cxcl11, Cxcl12, Cxcl14, Cxcl16, Cxcl2, Cxcl9, Cxcr4, Cxxc1, Cyb561, Cyb561d1, Cyb5b, Cyb5r3, Cyba, Cygb, Cyp1a2, Cyp26a1, Cyp2a1, Cyp2a2, Cyp2d4, Cyp2f4, Cyp2j3, Cyp2j4, Cyp2t1, Cyp2u1,
Cyp39a1, Cyp3a18, Cyp4a1, Cyp4f17, Cyp4f4, Cyp4v3, Cyp51, Cyp7a1, Cyp7b1, Cyp8b1, Cyria, Cyrib, Cystm1, Cyth2, Dab1, Dab2ip, Dars2, Dbndd2, Dbr1, Dcaf11, Dcaf15, Dcaf8, Dck, Dclre1b, Dcn,
Dcp1b, Dctpp1, Dcun1d2, Dcxr, Ddah1, Ddc, Ddhd1, Ddias, Ddit3, Ddit4, Ddr1, Ddx18, Ddx20, Ddx21, Ddx27, Ddx31, Ddx39a, Ddx50, Ddx51, Ddx52, Ddx54, Ddx59, Ddx6, Ddx60, Decr2,
Dennd1a, Dennd1b, Dennd2c, Dennd2d, Depdc1, Deptor, Dgka, Dgkd, Dglucy, Dhcr7, Dhfr, Dhrs13, Dhrs3, Dhrs7, Dhrs7b, Dhtkd1, Dhx30, Dhx36, Dhx38, Dhx8, Dhx9, Diablo, Dimt1, Dio1, Dip2c,
Dipk2a, Dis3l2, Dlg5, Dlgap1, Dlgap4, Dlgap5, Dmgdh, Dmpk, Dnaaf9, Dnajb1, Dnajb6, Dnajb9, Dnajc14, Dnajc15, Dnajc2, Dnajc21, Dnajc5, Dnase1l3, Dnase2, Uox, Dnlz, Dnmt3b, Dock9, Donson, Dot1l,
Dph3, Dph5, Dph7, Dpp4, Dpp6, Dpp7, Dpp8, Dpy19l3, Dpyd, Dpys, Dram1, Dsc2, Dspp, Dstl1, Dtd1, Dtwd2, Dtx3l, Dus1l, Dus4l, Dusp1, Dusp10, Dusp18, Dusp5, Dusp6, Dusp7,
Dut, Dym, Dync1h1, Dync2h1, DYNLT1A, Dynlt2b, Dynlt3, E2f5, Eaf1, Ebna1bp2, Echdc1, Echdc2, Echdc3, Eci2, Eci3, Ecscr, Ect2, Edc3, Edc4, Edem1, Edil3, Edn1, Ednrb, Edrf1, Eed,
Eef1akmt1, Eef1akmt2, Eef1b2, Eef1e1, Eef2k, Eefsec, Eeig1, Eeig2, Efcab7, Efemp2, Efhd2, Efna5, Egln3, Egr1, Egr2, Ehbp1, Ehd4, Lbp, Ehhadh, Ei24, Eif1ax, Eif2ak1, Eif2ak2, Eif2ak3, Eif2ak4, Eif2b2,
Eif2b4, Eif2s1, Eif3b, Eif3g, Eif3k, Eif4b, Eif4e3, Eif6, Elapor1, Elf1, Elk4, Elmo2, Eloa, Elovl2, Elovl5, Elovl6, Elp4, Emg1, Emilin2, Eml2, Emp1, Emp3, Emsy, Enc1, Eno3,
Enox2, Enpp2, Enpp3, Entpd2, Eny2, Eogt, Eola1, Ep400, Epb41l5, Epc1, Epcam, Epha10, Epha2, Epha4, Ephb6, Ephx1, Epn2, Eppk1, Eprs1, Eps15, Eps8l2, Erap1, Ercc4, Ercc5, Ercc8,
Ergic1, Eri2, Erlin1, Ero1a, Erp44, Esam, Esf1, Esm1, Esr1, Esrra, Esrrg, Ess2, Etfb, Etfdh, Ethe1, Etl4, Etnk2, Ets2, Eva1a, Eva1c, Evi2a, Evi2b, Evi5, Exo5, Exoc6b,
Exog, Exosc1, Exosc5, Exosc8, Exosc9, Exph5, Ext1, Ext2, Extl1, Ezh2, Ezr, F11r, F2r, Faap20, Fabp1, Fabp12, Fabp2, Fabp4, Fabp5, Fabp7, Fads1, Fads2, Fads3, Faf1, Fah,
Fahd1, Fahd2a, Fam110a, Fam110c, Fam117b, Fam13a, Fam149a, Fam184a, Fam193a, Fam204a, Fam216a, Fam3c, Fam43a, Fam76a, Fam89a, Fancl, Far1, Farp2, Fars2, Fasn, Fat1, Fblim1, Fbln5, Fbp1, Fbxl17l1,
Fbxl22, Fbxo21, Fbxo25, Fbxo30, Fbxo45, Fbxo46, Fbxo8, Fbxo9, Fbxw17, Fbxw9, Fcer1g, Fchsd2, Fcna, Fcnb, Fdft1, Fdps, Fdx2, Fer1l5, Fermt3, Fev, Fgf1, Fgf21, Fgfbp3, Fgfr1op2, Fggy,
Fgr, Fhip1b, Fhit, Fhl2, Fig4, Filip1l, Fip1l1, Fitm2, Fkbp10, Fkbp1a, Fkbp2, Fkbp4, Fkbp5, Flii, Flna, Flot1, Flot2, Flvcr2, Flywch2, Fmo1, Fmo3, Fmo4, Fn3k, Fnbp4, Fndc4,
Fnip2, Fnta, Fntb, Focad, Folr2, Fosl1, Fosl2, Foxa1, Foxh1, Foxj2, Foxk2, Foxm1, Foxn3, Fpgs, Fra10ac1, Frmd8, Frs2, Frzb, Fsd1l, Ftcd, Fto, Ftsj3, Fubp1, Fxr1, Fxyd1,
Fxyd5, Fyn, Fzd1, Fzd2, G0s2, Gabarapl1, Gadd45a, Gadd45b, Gadd45g, Gale, Galk1, Galnt2, Gamt, Gar1, Garnl3, Gars1, Gart, Gas2, Gas2l1, Gas5, Gas6, Gatc, Gatd3a, Gbe1, Gbp2,
Gbp7, Gcc2, Gcdh, Gcfc2, Gcgr, Gck, Gckr, Gdf15, Gemin7, Gemin8, Gfm1, Gfpt2, Gfra1, Gfra3, Gfus, Ggct, Ggcx, Ggh, Ggps1, Ggt5, Ghrl, Gid4, Gigyf2, Gin1, Gjb2,
Gjd3, Glb1, Glb1l, Glcci1, Gldc, Glipr1, Glod4, Glrx, Glrx3, Gls2, Gls, Glt8d1, Glyat, Glyatl2, Glyctk, GM20498, GM28035, GM44505, GM4961, GM50478, GM9833, Gmfb, Gmfg, Gmip, Gmnn, Gnai2,
Gnai3, Gnb1, Gne, Gng10, Gng2, Gngt2, Gnl2, Gnl3, Gnmt, Gnpda1, Gnptab, Golga7, Golgb1, Golm1, Golt1b, Gorab, Got1, Gpam, Gpat2, Gpatch11, Gpatch4, Gpatch8, Gphn, Gpld1, Gpm6a,
Gpn2, Gpnmb, Gpr107, Gpr137b, Gpr155, Gpr15lg, Gpr68, Gprasp2, Gprc5c, Gpt, Gpt2, Gpx2, Gpx8, Grb7, Grem2, Grhl1, Grhpr, Gria3, Grina, Grpel2, Gse1, Gsn, Gss, Gstk1, Gsta3,
Gstm2, Gsta4, Gstm3, Gstm4, Gstm7, Gstp3, Gstz1, Gtf2b, Gtf2f1, Gtf2h1, Gtf2i, Gtf3c3, Gtf3c4, Gtpbp4, Gtse1, Gucd1, Gucy1a1, Gucy1b2, Guk1, Gulo, Gulp1, Gys2, Gzma, H2AW, H2bc21, H4cl1,
H6pd, Haao, Hacd2, Hacd3, Hace1, Hacl1, Hamp, Hao2, Hapln3, Hars1, Hars2, Hat1, Haus6, Hbegf, Hcfc2, Hck, Hdac1, Hdac11, Hdgfl3, Hdhd3, Hdip1, Heatr5a, Heatr6, Hebp1, Hebp2,
Hectd1, Hectd2, Helz2, Herc6, Herpud1, Hes1, Hexim1, Hgd, Hgh1, Hgs, Hinfp, Hjv, Hlx, Hmcn1, Hmgcs1, Hmmr, Hnf4a, Hnrnpa1, Hnrnpa2b1, Hnrnpa3, Hnrnpdl, Hnrnph1, Hnrnpl, Hnrnpll, Hnrnpu,
Hoga1, Homer1, Homer2, Homer3, Hook1, Hopx, Hpgd, Hpgds, Hpn, Hprt1, Hrk, Hs3st1, Hscb, Hsd11b2, Hsd17b10, Hsd17b12, Hsd17b2, Hsd17b4, Hsd17b7, Hsd3b1, Hsdl1, Hsdl2, Hsf1, Hsp90ab1, Hspa14,
Hspa1a, Hspa4l, Hspb1, Hspb6, Hspb8, Hspbap1, Htra1, Hyal2, Hyal3, Hycc2, Hyi, Hykk, Icam1, Id1, Id2, Id3, Id4, Idh2, Ids, Ier2, Ier3, Ier5, Ier5l, IFI211, Ifi27l2a,
Ifi30, Ifi44, Ifi44l, Ifih1, Ifit3, Ifitm2, Ifitm3, Ifngr1, Ifngr2, Ifrd1, Ift25, Ift46, Ift54, Ift57, Ift74, Ift81, Iftap, Igf2bp3, Igf2r, Igfals, Igfbp1, Igfbp3, Igfbp7, IGHM, Igsf6,
Igsf8, Igtp, Ikbip, Il10rb, Il18bp, Il1r2, Il1rl1, Il2rg, Il33, Il36b, Il6, Il6st, Il7, Il7r, Ilf2, Ilkap, Immp2l, Impa2, Impact, Impdh2, Inava, INF2Q, Inhba, Inhbb, Inhbc,
Inhbe, Inip, Inka2, Ino80, Inpp1, Inpp5a, Inppl1, Insig2, Ints2, Ints4, Invs, Ipo11, Ipo4, Ipo5, Ipo7, Iqcc, Iqgap1, Iqgap2, Iqgap3, Iqsec1, Irak1bp1, Irak2, Irak3, Irf1, Irf7,
Irf9, Irs3, Irx1, Isg15, Isg20, Islr, Isoc1, Isoc2a, Isoc2b, Isyna1, Itga5, Itga6, Itga7, Itgal, Itgav, Itgax, Itgb1, Itgb1bp1, Itgb1bp2, Itgb3, Itgb5, Itgb7, Itm2c, Itpk1, Itpkc,
Itpr1, Itpr2, Ivd, Ivns1abp, Iws1, Iyd, Jade1, Jak3, Jam2, Jam3, Jcad, Jkamp, Jmjd6, Josd2, Jpt1, Jun, Junb, Jund, Kank1, Kank2, Kansl3, Kars1, Kat2b, Kat6a, Katna1,
Kcne2, Kcnj8, Kctd10, Kctd11, Kctd6, Kdelr3, Kdm2a, Kdm2b, Kdm3a, Kdm6b, Kdr, Kdsr, Khdc4, Khdrbs1, Khk, Khnyn, Kiaa0040, Kiaa0232, Kif16b, Kif18b, Kif20a, Kif23, Kif3a, Kifc1, Kifc2,
Kin, Kitlg, Klc1, Klc4, Klf10, Klf11, Klf12, Klf15, Klf2, Klf3, Klf4, Klf5, Klf6, Klhdc1, Klhdc3, Klhdc7a, Klhdc8a, Klhl26, Klrg1, Kmo, Kmt2e, Knstrn, Krt18, Krt19, Krt87,
Kti12, Ktn1, Kyat1, Kyat3, Kynu, L2hgdh, L3hypdh, Lama2, Lama3, Lama5, Lamb1, Lancl1, Lancl2, Laptm4b, Laptm5, Large1, Lasp1, Lclat1, Lcn2, Lcp1, Ldaf1, Ldah, Cdk1, Ldhd, Ldlr,
Ldlrad3, Lect2, Leng8, Lepr, Leprotl1, Letm2, Lgals1, Lgals3, Lgals3bp, Lgalsl, Lgsn, Lhpp, Lhx2, Lig4, Lilra5, LILRB4A, Lima1, Limk2, Lims2, Lin9, Lipa, Lman1, Lmbr1l, Lmf1, Lmna,
Lmnb2, Lmo2, Lnpk, LOC100909675, LOC100909928, LOC100910286, LOC100910558, LOC100911038, LOC100911221, LOC100911534, LOC100911553, LOC100912002, LOC100912031, LOC100912041, LOC100912093, LOC100912151, LOC100912353, LOC100912449, LOC100912602, LOC100912606, LOC100912991, LOC102546432, LOC102546992, LOC102547700, LOC102548199,
LOC102548267, LOC102548374, LOC102549726, LOC102550246, LOC102550606, LOC102551211, LOC102551360, LOC102551473, LOC102552343, LOC102552369, LOC102553701, LOC102553824, LOC102553917, LOC102554026, LOC102554398, LOC102554403, LOC102554630, LOC102554796, LOC102555635, LOC102556004, LOC102556485, LOC102557498, LOC134484068, LOC290071, LOC500013,
LOC501038, Lonp2, Lpcat3, Lpgat1, Lpin2, Lpl, Lrat, Lrif1, Lrig3, Lrp10, Lrp2, Lrp3, Lrp5, Lrpprc, Lrrc20, Lrrc28, Lrrc47, Lrrc4c, Lrrfip1, Lrtm2, Lsamp, Lsg1, Lsm11, Lsm8, Lsp1,
Lsr, Lss, Ltbp1, Ltbp4, Ltk, Lto1, Luc7l1, Luc7l3, Lurap1l, Luzp1, Ly6e, Ly96, Lyar, Lypd8l1, Lyrm1, Lyrm2, Lysmd2, Lysmd3, Lyst, Lyz2, Lztfl1, Lzts3, Mab21l2, Macf1, Maco1,
Macrod1, Macrod2, Mad1l1, Mad2l1, Mafb, Maff, Mafg, Mafk, Maged2, Magee1, Magohb, Mak16, Mamdc2, Man1a1, Man2a1, Manba, Maoa, Maob, Map1lc3a, Map2k5, Map2k6, Map3k14, Map3k20, Map3k3, Map3k6,
Map3k8, Map4k4, Map7d1, Mapk1ip1l, Mapk1, Mapk9, Mapkapk3, Mapre1, Mapre2, Mark2, Masp2, Mast2, Mat1a, Mat2a, Mat2b, Matr3, Mavs, Mbd1, Mbd2, Mbd6, Mbl1, Mcam, Mccc1, Mccc2, Mcee
